CPC014 A375 6H-hy-11001-10.0
Homo sapiens, Enrichr library LINCS L1000 Chem Pert

Set type: genes differentially expressed after treatment with a drug or compound
Resource: https://clue.io/

Up-regulated or higher (47):
ACKR4, ADSL, AFF1, ANAPC5, APOOL, ARL2BP, ATP2A3, ATXN10, BEX4, CARD8, CGA, CNPPD1, COPS8, DDB2, DPT, DRD1, DYRK2, ENTPD4, ERLIN1, GABBR2, GAS2, GOLGA1, GYS1, HUNK, HUS1,
IDS, IDUA, IGHM, IREB2, KCNH6, KRT31, LAMB4, MRPL24, MYO1F, NPAS1, NPM1, NPM3, NR4A3, PPIA, RTN3, SLC26A1, SND1-IT1, SZRD1, TBC1D1, TFCP2, TNK2, ZKSCAN4

Down-regulated or lower (46):
MIA2, ADRA2B, DAG1, GJB3, KLHL21, MYRF, DAXX, DHDDS, DNAH3, RAB11B, ALX3, KYAT3, CCL5, PSME2, HAL, CAT, BLOC1S1, GARRE1, AURKA, ITGB3BP, STAT5B, JADE2, GNPDA1, CEP68, HGF,
ARHGAP25, DMAC2L, EHMT1, CTF1, ENSA, CNOT4, CLU, EVL, AASS, GPR65, FOXF1, HTATSF1, FLJ42627, FTSJ1, TALDO1, GALE, PPP2R5B, CD63, BCAN, MELK, CALU
